Organism: Homo sapiens
Source: Harmonizome dataset Tahoe Therapeutics Tahoe 100M Perturbation Atlas
Set type: drug perturbation
Association: gene-drug perturbation associations by differential expression of gene following drug perturbation
Measurement: gene expression by RNA-seq

Increased expression (100):
HSPA5, ITGA2, FN1, GAPDH, HSP90B1, FTH1, FAM13A, ERRFI1, ELL2, IGFBP3, NAMPT, S100A6, DSCAM, NPM1, GOLGA4, GPRC5A, TOP2A, ERO1A, LMO7, PLOD2, TM4SF1, P4HA1, TFG, DCBLD2, RNF145,
BZW1, RAD21, PJA2, NR3C1, NDRG1, ARRDC3, NFKBIZ, SEC23A, PGK1, PPP2R2A, RACK1, ELF3, RPL4, EIF4G2, CLINT1, DSG2, FHIP1A, FNDC3B, ALCAM, CANX, YWHAZ, RAB1A, ASPH, TMSB4X, CDCP1,
RPLP0, H1-0, HMGB2, PRRC1, TMEM123, CALU, HSP90AB1, MAL2, UBA6, NPEPPS, HIF1A, MCTP2, LDHA, ADAR, CLIP4, SGMS2, TMEM39A, RNF19A, STEAP4, GFPT1, TSC22D2, ATP1B1, COPA, ENO1, UBC,
CSDE1, ANXA2, ITGB1, ADAM9, PTBP3, BNIP3L, AHNAK, ESYT2, DUSP10, EREG, NRIP1, TES, RAB11FIP1, P4HB, HDLBP, PELI1, ARL5B, TKT, DSPP, ANXA1, CNN3, PDE8A, TOP1, MARCHF6, TMEM263

Decreased expression (100):
- PTMA (prothymosin alpha)
- RPL35A (ribosomal protein L35a)
- FTL (ferritin light chain)
- SAMD4A (sterile alpha motif domain containing 4A)
- LPP (LIM domain containing preferred translocation partner in lipoma)
- HSP90AA1 (heat shock protein 90 alpha family class A member 1)
- ZSWIM6 (zinc finger SWIM-type containing 6)
- TPT1 (tumor protein, translationally-controlled 1)
- TMSB10 (thymosin beta 10)
- HLA-B (major histocompatibility complex, class I, B)
- RPS29 (ribosomal protein S29)
- HNRNPH1 (heterogeneous nuclear ribonucleoprotein H1)
- RNF213 (ring finger protein 213)
- HNRNPU (heterogeneous nuclear ribonucleoprotein U)
- POTEF (POTE ankyrin domain family member F)
- EXT1 (exostosin glycosyltransferase 1)
- RBM47 (RNA binding motif protein 47)
- MCL1 (MCL1 apoptosis regulator, BCL2 family member)
- ZFAND3 (zinc finger AN1-type containing 3)
- PKM (pyruvate kinase M1/2)
- ENO2 (enolase 2)
- CCND1 (cyclin D1)
- TIMP2 (TIMP metallopeptidase inhibitor 2)
- MAP3K13 (mitogen-activated protein kinase kinase kinase 13)
- NAV2 (neuron navigator 2)
- RPL38 (ribosomal protein L38)
- WSB1 (WD repeat and SOCS box containing 1)
- INTS6 (integrator complex subunit 6)
- RPS13 (ribosomal protein S13)
- NUFIP2 (nuclear FMR1 interacting protein 2)
- RPL31 (ribosomal protein L31)
- RPL9 (ribosomal protein L9)
- ACTG1 (actin gamma 1)
- VCL (vinculin)
- ASH1L (ASH1 like histone lysine methyltransferase)
- PTK2 (protein tyrosine kinase 2)
- ERBIN (erbb2 interacting protein)
- CALM1 (calmodulin 1)
- RBM25 (RNA binding motif protein 25)
- MX2 (MX dynamin like GTPase 2)
- RPL37A (ribosomal protein L37a)
- RAD51B (RAD51 paralog B)
- RIGI (RNA sensor RIG-I)
- PDLIM5 (PDZ and LIM domain 5)
- DDX60L (DExD/H-box 60 like)
- RPS10 (ribosomal protein S10)
- MED13 (mediator complex subunit 13)
- POLR2A (RNA polymerase II subunit A)
- LMNA (lamin A/C)
- RPS23 (ribosomal protein S23)
- IFI16 (interferon gamma inducible protein 16)
- RPLP2 (ribosomal protein lateral stalk subunit P2)
- TBCA (tubulin folding cofactor A)
- CAP1 (cyclase associated actin cytoskeleton regulatory protein 1)
- CTBP2 (C-terminal binding protein 2)
- VEGFA (vascular endothelial growth factor A)
- EGR1 (early growth response 1)
- UQCRB (ubiquinol-cytochrome c reductase binding protein)
- EEF1D (eukaryotic translation elongation factor 1 delta)
- IFIH1 (interferon induced with helicase C domain 1)
- CAVIN1 (caveolae associated protein 1)
- ABTB2 (ankyrin repeat and BTB domain containing 2)
- MYH9 (myosin heavy chain 9)
- ARID4B (AT-rich interaction domain 4B)
- NFKBIA (NFKB inhibitor alpha)
- CTSD (cathepsin D)
- ZNF207 (zinc finger protein 207)
- MON2 (MON2 regulator of endosome-to-Golgi trafficking)
- PLEC (plectin)
- NABP1 (nucleic acid binding protein 1)
- RPS24 (ribosomal protein S24)
- WARS1 (tryptophanyl-tRNA synthetase 1)
- BAZ1A (bromodomain adjacent to zinc finger domain 1A)
- PGBD5 (piggyBac transposable element derived 5)
- ZBTB20 (zinc finger and BTB domain containing 20)
- DST (dystonin)
- KPNB1 (karyopherin subunit beta 1)
- PDXK (pyridoxal kinase)
- SP100 (SP100 nuclear body protein)
- FNBP4 (formin binding protein 4)
- ZNF609 (zinc finger protein 609)
- KDM4B (lysine demethylase 4B)
- PPP1R13B (protein phosphatase 1 regulatory subunit 13B)
- SPSB1 (splA/ryanodine receptor domain and SOCS box containing 1)
- RPS3 (ribosomal protein S3)
- AEBP2 (AE binding protein 2)
- GOLGB1 (golgin B1)
- HERC4 (HECT and RLD domain containing E3 ubiquitin protein ligase 4)
- TBC1D22A (TBC1 domain family member 22A)
- MICAL3 (microtubule associated monooxygenase, calponin and LIM domain containing 3)
- SEMA4B (semaphorin 4B)
- IMMP2L (inner mitochondrial membrane peptidase subunit 2)
- RPS21 (ribosomal protein S21)
- G0S2 (G0/G1 switch 2)
- ATXN1 (ataxin 1)
- HLA-E (major histocompatibility complex, class I, E)
- RABGEF1 (RAB guanine nucleotide exchange factor 1)
- BPTF (bromodomain PHD finger transcription factor)
- RPL28 (ribosomal protein L28)
- RPS25 (ribosomal protein S25)

Gene list: Talc_NCI-H2347
Talc perturbation in NCI-H2347 cell line (Tahoe Therapeutics)
